Organism: Homo sapiens
Source: CM4AI KOLF21J CRISPRi Gene Perturbation Atlas, Harmonizome

Up-regulated genes (233):
PADI4, CLDN9, HNF1B, OR2AJ1, TLX3, IL12RB1, SOWAHB, CCR3, ZNF418, ADGRE3, ST6GALNAC2, IFITM5, PLCD3, CENPS, CERS5, CCDC24, COX6C, CPB2, DNASE1, SLC23A3, ADAMTSL5, SIGLEC5, CHRD, STAP1, CST7,
GH1, SAMD5, KLHL1, CAPN14, MKX, GAB3, IRGM, MYH8, XAF1, H2AC19, PCDHGA2, ANO9, KLHL33, HTR1B, CD8B2, OTUD7A, ZDHHC15, FABP1, USP45, SYCP2L, CIMIP3, ANKRD55, GSTT4, TNFRSF19, UQCC5,
TMPRSS11F, PACSIN2, SLC52A1, SPMIP11, RAX, MISP3, CPSF4L, CBX7, ADCY3, NES, TMA7, CCDC12, KIF12, TMEM71, H2BK1, PLB1, EXTL1, IDH2, HAUS4, PRRG1, CLIP2, CLRN2, ANKS4B, EFR3A, CARD9,
PCDHB12, BCL9L, ITK, TAF1L, SLC44A1, ARG1, TRPV5, ANXA13, PTPN22, UTS2, WDR76, VXN, ULBP1, FAM240C, CIDEA, GUCY1B1, SYNGR4, C1QTNF8, TBX3, CYTL1, LTBP2, STAT3, IER5L, PON1, HECTD3,
GPRASP3, SNX31, OR52K1, PRRX1, ZNF691, SUCLA2, KCNA6, OR3A1, MSMP, ZIC4, HMX3, KIF19, MS4A4E, SNX17, F7, HUS1B, PRDM16, DGKG, MDH1B, VPS33A, CBLN3, RTP4, GIPC3, DGCR6, SMIM38,
TSPAN16, ELAVL4, RNFT1, PTPN1, SACM1L, SPMIP3, GDPD4, RPL41, ART3, AURKB, PCGF2, RPL24, GMFG, CXCL17, PARP8, HDHD2, VIT, CEBPE, TGM4, CETP, CYP2A6, ALOX15B, ADGB, ACACA, DEFB108B,
TG, OR51L1, EGLN3, FOSB, TRPV6, SIAH2, TRAPPC13, GNAT1, SBSN, CRIP1, C2orf66, SPDYE6, RASSF7, TOR4A, LY6S, LTB4R2, TNFRSF11B, SLC32A1, LHX3, CMPK2, DTNA, FAM76A, ST7, ABRA, GLYAT,
SNX27, C6, MCOLN2, LRRD1, FAM81B, TMPRSS11A, UGT1A8, PRG4, RAPGEFL1, NPIPB9, LRRC15, NOD2, TEX13B, SLC51A, ZNF609, FNDC10, UGT1A9, COX8C, BLNK, SPAG8, DMTN, PLEKHS1, LOC124906892, ARX, ABHD13,
MEF2B, PRSS50, NPY2R, TMEM40, C11orf24, MLC1, CASP4, ZNF501, RGS4, ATOH7, NRM, CHRM4, MS4A13, PLTP, PGAM2, ITGB5, TOP2B, POU2AF2, YIPF7, STOML1, TMPRSS12, PLPP4, PSMD6, MAP4K1, SLC67A1,
TNN, GLIPR1L2, NR1H4, CHRNA5, DRD2, PRH2, NINJ2, CRYBA1

Silenced gene: FAM171A1
